Organism: Mus musculus
Source: Enrichr library HDSigDB Mouse 2021
Set type: gene signatures collected for Huntington's disease research
Resource: https://www.hdinhd.org/

Genes (168):
Adat2, Adgrl2, Adgrl3, Anapc7, Ankrd17, Ankrd24, Apex1, Arpp19, Asap1, Atad2, Atf7ip, Atpaf1, Bag6, Baz2b, Bckdhb, Blzf1, Brms1, Cbx5, Ccdc15, Ccdc163, Ccdc181, Cdca2, Cdkn2d, Cep57, Clns1a,
Clp1, Cnot7, Commd4, Cwc22rt1, Cyp46a1, Ddo, Dnajc17, Doc2a, Dph2, Dync1i2, Eaf2, Eef2kmt, Efcab11, Efhc2, Elp2, Fabp3, Fam76b, Fancf, Farp1, Fbxo30, Fhod1, Fmc1, Foxo1, Gigyf2, Gins1,
Gng7, Greb1, Gtf2a1, H2ac22, H2ac4, H3c13, Hes1, Hnrnpa1, Hnrnpm, Hras, Hspa8, Htt, Hyi, Ift172, Ilf2, Ing4, Iqcb1, Islr2, Jakmip3, Jmjd8, Kansl2, Kcnk10, Kctd9, Kdm6a, Kirrel3,
Med17, Mmachc, Mpped1, Mterf2, Ncor2, Nkain4, Nme7, Nmnat2, Nmnat3, Nop53, Npy1r, Nsun5, Nubp1, Oca2, Odad4, Osgep, Pak1ip1, Patj, Pde4c, Pef1, Peg10, Per3, Pex3, Phrf1, Pi4ka,
Plbd2, Plekha1, Pop1, Prdm9, Prox1, Psma3, Ptgr2, Pth1r, Ptprn, Ptprn2, Pym1, Rabggtb, Ranbp2, Rapgef6, Rasgrp2, Rbm24, Rfx5, Rida, Rin1, Ro60, Rpl14, Rpl24, Rps6kb2, Rptor, Rsph10b,
Rspo4, Sc5d, Scnn1b, Serbp1, Sgce, Slc1a5, Slc25a23, Slc25a44, Slc39a6, Slc6a18, Slc9a5, Smim20, Snap29, Snd1, Snrnp40, Snw1, Spatc1, Spatc1l, Syce3, Tcf4, Tdp1, Tdrkh, Tent5a, Tex9, Tfr2,
Tmc8, Tmem209, Tmtc4, Ttc39c, Ttc9, Uchl5, Uqcc2, Uty, Uvssa, Vac14, Vav2, Vgll4, Vps37a, Xk, Yap1, Ybx2, Zcchc7, Zfyve28

Gene list: Changes In DNA Methylation In Frontal Lobe Region Of HD Vs Control GSE72778
Study: GSE72778
